# BRD-K96450063

Organism: Homo sapiens
Source: Harmonizome dataset LINCS L1000 CMAP Chemical Perturbation Consensus Signatures
Set type: small molecule perturbation
Association: gene-small molecule associations by differential expression of gene following small molecule perturbation
Measurement: gene expression by L1000 assay

Increased expression (20):
- PSME2 (proteasome activator subunit 2)
- PFKL (phosphofructokinase, liver type)
- DBH (dopamine beta-hydroxylase)
- ZNF556 (zinc finger protein 556)
- BEGAIN (brain enriched guanylate kinase associated)
- RPL19 (ribosomal protein L19)
- RPL22 (ribosomal protein L22)
- FBXO11 (F-box protein 11)
- RPL17 (ribosomal protein L17)
- MTAP (methylthioadenosine phosphorylase)
- DHRS7 (dehydrogenase/reductase 7)
- FGFR2 (fibroblast growth factor receptor 2)
- S1PR2 (sphingosine-1-phosphate receptor 2)
- RPL12 (ribosomal protein L12)
- UNC5C (unc-5 netrin receptor C)
- ROBO4 (roundabout guidance receptor 4)
- DDI2 (DDI proteasomal shuttling factor 2)
- SIRT2 (sirtuin 2)
- TMPRSS15 (transmembrane serine protease 15)
- CHML (CHM like Rab escort protein)

Decreased expression (10):
HMG20B, CDC20, MFSD12, BBS4, NQO2, PNKP, ECHDC2, UROD, MBOAT7, TRMT44
